Set: BRD-K70153099
Species: Homo sapiens
Database: Harmonizome dataset LINCS L1000 CMAP Chemical Perturbation Consensus Signatures
Set type: small molecule perturbation
Association: gene-small molecule associations by differential expression of gene following small molecule perturbation
Measurement: gene expression by L1000 assay

Increased expression (6):
WASHC4, SNAP25, NR3C1, NUP214, FXR1, DLGAP2

Decreased expression (16):
GAPDH, LSM5, CASP10, DNAJA3, CFTR, PGAM1, KRTAP1-3, NFATC3, ATP10B, IL5, DCUN1D4, IARS2, CDIP1, LAPTM4B, NOX1, CASP5
